Perturbed factor: Ezh2 (DataSet_11_217)
Organism: Mus musculus
Source: KnockTF
Method: differential expression after knockdown or knockout of a transcription factor or cofactor; direction is not given

Most changed genes, in the source's order (500):
Klra8 Eomes Itm2a Klra18 Myb F2r Perp Il9 Gzmc S100a6 Tyrobp Arsb Dapl1 Il3 Idi2 S100a4 Ezh2 Cxcr3 Igfbp4 Mid1 Itgae Sgk1 Gpr68 Ppic Nin
Mpeg1 Cd7 Ccl1 Ifit3 Ptpn4 H2-Eb1 Xcl1 Plek Dusp4 Crabp2 Lyst Ctla4 H2-Aa Ctla2a Il2 Flt3l Prf1 Cxcr4 Bex1 Serpine2 Mfsd6 Serpinb6a Runx2 H2-Ab1 Mef2a
Cd44 Penk Cdk5rap1 Tlr1 Arap2 Chst11 Crtam Ube2e3 Ppp3cc Man1a Inhba Gnptab Ncf1 Tubb2b Stat4 Phlda1 Tapt1 Ccl4 Slc16a6 Sema4f Ttc7b Irf8 Ggt1 Oas1a Lgals1
Sorl1 Ifngr2 Tnfsf4 Il23a Ifih1 Gbp2 Ap3s1 Ctla2b Pik3r5 Cst3 Ccr5 Strap Cd74 Serpinb9 Irf1 Gpr174 Tmem71 Atp8b4 Rasgef1b Pde8a Spp1 Ccl9 Dbr1 Oasl2 Lax1
Cenpv Pstpip1 Sh3bp1 Pde2a Luzp1 Rgs10 Chd7 Glipr2 Cd48 Baz2b Rgs1 Csf2 Tec Hsd11b1 Ddit4 Rnf157 Gem Gzma Srm Pex39 Afp Fgf13 Hbb-b2 Tnfrsf18 Irgm2
Ifi27l2a Clec2i Sh3bp5 Plac8 Ifit1 Lif Ctnna1 Thy1 Dtx1 Ehd3 Atf5 S100a9 Tspan3 Gramd2b Lyz2 Ttc27 Map2k1 Nab2 Cst7 Ms4a4c Hadh 2410006H16Rik Rab4a Enc1 Ddx60
Fbxl5 Lsm2 Ptger2 Bcl2l11 Sap30 B4galt5 Cdc42ep3 Mdfic Ltb Zyx Cd96 Dse Ptpn12 Egr2 N4bp1 4930523C07Rik Uchl1 Cd2 Ifit2 Itgb7 Plscr1 H60c Pisd Ube2e1 H2-DMb2
Crip1 Slco3a1 Pde7a Antxr2 Smad7 Dock9 Rilpl2 Nptn G530011O06Rik Pkp4 Grcc10 Rgs2 Gpr183 Tax1bp1 Chordc1 Cat Coxfa4l3 Ccnyl1 Ranbp10 Adss Magohb Gadd45b Mpnd Tapbp Cish
Pold4 Magi3 Chchd10 Gmds Dnase1l3 Wnt10b Psmb9 Abcd3 Use1 Itga4 Ppm1h Ly86 Nmt1 4930562F07Rik Herc3 Clptm1l Slfn8 Mgst2 Pou2af1 Ckap4 AB124611 Rexo2 Dusp6 Tnfsf11 Fem1b
Eme1 Oas3 Aurkaip1 Mpp1 Pmaip1 Lrig1 Errfi1 Lef1 Pxt1 1700025G04Rik Slc2a9 Wwp1 Themis U2af1 Art2b Tbrg1 Fasn Nipsnap3b Cxcr6 Ube2q2 Usp28 Serpinb6b Cd79b Rabac1 Pfas
Cpeb4 Atp6v1a Capn2 Commd4 S100a8 Klrk1 Ier3 Itk Parvg Ifi203 Maff Eif4e3 Nr4a2 Pitrm1 Sap130 Kdm2b Cd72 Ca2 Zcchc2 Arpc1a Gpx1 S1pr1 Prickle3 Acot2 Lyz1
Hsph1 Tbc1d2b Sdhaf1 Cth Ifngr1 Nek7 Arln Grsf1 Acp5 Ssna1 Rtp4 Smpdl3a Malt1 Trib2 Pecam1 Bhlhe40 Irf2 Slc30a4 Ly75 Atp6v1f Actn1 Spata13 Hmgb3 Cyb5r1 Foxk1
Gpx4 Zdhhc18 Cops4 Jak2 Alas1 Sos2 Gm2a Epc2 Znhit2 Rhob Rabgap1l Tspan4 Pik3r4 Nkrf Yaf2 Rapgef2 Sars1 Usp33 Iigp1 Ncf4 Ephx1 Nfkbie Lbh Bmi1 Il7r
Pik3ip1 Dstn Trib3 Ube2j1 Zfp35 Ank Unc5cl Nkg7 Ppp1ca Exosc9 Ep300 Fmnl3 Acot9 Tmem128 Trafd1 Npc1 Ldb1 Ubxn1 Sat1 Rfx5 Cd274 C2cd3 Cd8b1 Gpr108 Epsti1
Bcap31 Drg2 Guk1 Lfng Qtrt1 Zfand2a Usp10 Prpsap1 Tmeff1 Pafah1b3 Fcer1g Cnot7 Baiap3 Dennd5a Lrrc8a Phf10 Fam98b Adsl Ppt1 Tnk2 Gps1 Rab5a Rcl1 Ehd4 Pgrmc1
Fam98a Spcs2 Gramd1a Ctdsp2 Leng8 Creld2 Naf1 Plaur Cebpb Neurl3 Skil Usp48 Xrn1 Parp3 Lpin1 Chd3 Stoml1 Cdc14a Oma1 Cd55 Rab21 Ccdc117 Crybg3 P2ry10 Psap
Grap2 Ankrd13a Tbc1d10c Dap Eif2ak2 Ubap2 Abtb2 Mrpl40 Batf3 Btaf1 Edc3 Hexb Ppp1cb Timeless Mast3 Slc44a2 Praf2 Card6 Nudt4 Ywhab Ssh2 Eml3 Gadd45a Tor1aip1 Gsto1
Filip1l Mrps21 Rras2 Sdf2l1 Mta2 Samhd1 Sh2d2a Pigp Ino80c Smg1 St3gal6 Phax Syngr2 Rfx1 Atp10a Cyfip1 Dck Rab28 Pogk Smap2 Cggbp1 Fam117a Rogdi Dynll2 Pigb
Dusp10 Txk Prkca Il18r1 Ssbp3 Nlk Man2a1 Hdac5 Med30 Nefh Patl1 Zfp384 Pisd-ps3 Psmc4 Bax Rasa3 Cobll1 Nfe2l1 Naa20 Hmox2 Mtx2 Mndal Slc43a1 Rab3ip Prdm1
Sypl1 Cdc14b Arl5a Chd2 Sidt1 Gabarap Map2k4 Rpl31 Cd3g Hsd17b4 Tnfaip8 Tnfaip3 Iqgap2 Tgfbr1 Shisa5 Trappc2l Tcf12 Itgb1 Serpinb9b Plrg1 Nod1 Papss2 Trim26 Ccl3 Abcb1a
